Gene set: CPC016 A549 6H-fenbufen-10.0
Species: Homo sapiens
Database: Enrichr library LINCS L1000 Chem Pert
Set type: genes differentially expressed after treatment with a drug or compound
Resource: https://clue.io/

Up-regulated or higher (103):
- ACD (ACD shelterin complex subunit and telomerase recruitment factor)
- ACLY (ATP citrate lyase)
- AKAP13 (A-kinase anchoring protein 13)
- ALOX5AP (arachidonate 5-lipoxygenase activating protein)
- ANKRD12 (ankyrin repeat domain 12)
- ATP1B1 (ATPase Na+/K+ transporting subunit beta 1)
- BRD3OS (BRD3 opposite strand)
- CCNE2 (cyclin E2)
- CDH3 (cadherin 3)
- CEBPZ (CCAAT enhancer binding protein zeta)
- CEP76 (centrosomal protein 76)
- COCH (cochlin)
- COPS7B (COP9 signalosome subunit 7B)
- CPD (carboxypeptidase D)
- DBI (diazepam binding inhibitor, acyl-CoA binding protein)
- DCAF11 (DDB1 and CUL4 associated factor 11)
- DDX4 (DEAD-box helicase 4)
- DNMT1 (DNA methyltransferase 1)
- DTNA (dystrobrevin alpha)
- EDEM1 (ER degradation enhancing alpha-mannosidase like protein 1)
- ETF1 (eukaryotic translation termination factor 1)
- ETS1 (ETS proto-oncogene 1, transcription factor)
- EXOSC4 (exosome component 4)
- FASTKD5 (FASTK mitochondrial RNA regulator 5)
- FBXO9 (F-box protein 9)
- GABPB1 (GA binding protein transcription factor subunit beta 1)
- GGCX (gamma-glutamyl carboxylase)
- HAVCR1 (hepatitis A virus cellular receptor 1)
- HUNK (hormonally up-regulated Neu-associated kinase)
- HUS1 (HUS1 checkpoint clamp component)
- ID4 (inhibitor of DNA binding 4)
- IDH3A (isocitrate dehydrogenase (NAD(+)) 3 catalytic subunit alpha)
- IFNA14 (interferon alpha 14)
- IFT74 (intraflagellar transport 74)
- IGFALS (insulin like growth factor binding protein acid labile subunit)
- IGHMBP2 (immunoglobulin mu DNA binding protein 2)
- IL13RA1 (interleukin 13 receptor subunit alpha 1)
- IL22RA1 (interleukin 22 receptor subunit alpha 1)
- ING1 (inhibitor of growth family member 1)
- ITFG1 (integrin alpha FG-GAP repeat containing 1)
- ITGA2B (integrin subunit alpha 2b)
- ITGB1BP1 (integrin subunit beta 1 binding protein 1)
- ITPR1 (inositol 1,4,5-trisphosphate receptor type 1)
- KAT8 (lysine acetyltransferase 8)
- KATNA1 (katanin catalytic subunit A1)
- KDM4A (lysine demethylase 4A)
- KDM5B (lysine demethylase 5B)
- KIF22 (kinesin family member 22)
- KNG1 (kininogen 1)
- LPCAT4 (lysophosphatidylcholine acyltransferase 4)
- MAP2K2 (mitogen-activated protein kinase kinase 2)
- MARS1 (methionyl-tRNA synthetase 1)
- MEIS3P1 (Meis homeobox 3 pseudogene 1)
- MLEC (malectin)
- MPZL1 (myelin protein zero like 1)
- MT1G (metallothionein 1G)
- MYCBP2 (MYC binding protein 2)
- NBR1 (NBR1 autophagy cargo receptor)
- NCR3 (natural cytotoxicity triggering receptor 3)
- NEU2 (neuraminidase 2)
- NPAS2 (neuronal PAS domain protein 2)
- NPRL3 (NPR3 like, GATOR1 complex subunit)
- NPTN (neuroplastin)
- NRG1 (neuregulin 1)
- NRXN2 (neurexin 2)
- NRXN3 (neurexin 3)
- PATJ (PATJ crumbs cell polarity complex component)
- PCBD1 (pterin-4 alpha-carbinolamine dehydratase 1)
- PCNA (proliferating cell nuclear antigen)
- PDK3 (pyruvate dehydrogenase kinase 3)
- PGAM1 (phosphoglycerate mutase 1)
- PHKA1 (phosphorylase kinase regulatory subunit alpha 1)
- PIP4K2A (phosphatidylinositol-5-phosphate 4-kinase type 2 alpha)
- POU3F2 (POU class 3 homeobox 2)
- PPFIBP2 (PPFIB scaffold protein 2)
- PPIA (peptidylprolyl isomerase A)
- PPIC (peptidylprolyl isomerase C)
- PRDM1 (PR/SET domain 1)
- PRNP (prion protein (Kanno blood group))
- PRPF18 (pre-mRNA processing factor 18)
- PRPF4 (pre-mRNA splicing tri-snRNP complex factor PRPF4)
- PRPSAP2 (phosphoribosyl pyrophosphate synthetase associated protein 2)
- PSMB5 (proteasome 20S subunit beta 5)
- PYCR3 (pyrroline-5-carboxylate reductase 3)
- RPA2 (replication protein A2)
- SEC63 (SEC63 protein translocation regulator)
- SLC27A3 (solute carrier family 27 member 3)
- SNHG20 (small nucleolar RNA host gene 20)
- SOS2 (SOS Ras/Rho guanine nucleotide exchange factor 2)
- SYNRG (synergin gamma)
- TANC2 (tetratricopeptide repeat, ankyrin repeat and coiled-coil containing 2)
- TAPBPL (TAP binding protein like)
- TBC1D1 (TBC1 domain family member 1)
- TBX2 (T-box transcription factor 2)
- TCP10L (t-complex 10 like)
- TJAP1 (tight junction associated protein 1)
- TM4SF1 (transmembrane 4 L six family member 1)
- TMEM109 (transmembrane protein 109)
- TRAM2 (translocation associated membrane protein 2)
- USP15 (ubiquitin specific peptidase 15)
- WSB1 (WD repeat and SOCS box containing 1)
- YME1L1 (YME1 like 1 ATPase)
- ZNF10 (zinc finger protein 10)

Down-regulated or lower (93):
- PVRIG (PVR related immunoglobulin domain containing)
- RAB3GAP1 (RAB3 GTPase activating protein catalytic subunit 1)
- ATP2C1 (ATPase secretory pathway Ca2+ transporting 1)
- CAPRIN1 (cell cycle associated protein 1)
- PIK3R3 (phosphoinositide-3-kinase regulatory subunit 3)
- ACTB (actin beta)
- CIB2 (calcium and integrin binding family member 2)
- IKBKE (inhibitor of nuclear factor kappa B kinase subunit epsilon)
- CEP85 (centrosomal protein 85)
- DNAL4 (dynein axonemal light chain 4)
- DNAJC4 (DnaJ heat shock protein family (Hsp40) member C4)
- EHMT1 (euchromatic histone lysine methyltransferase 1)
- ZNF83 (zinc finger protein 83)
- CPS1 (carbamoyl-phosphate synthase 1)
- IGL (immunoglobulin lambda locus)
- ARFRP1 (ARF related protein 1)
- GNG11 (G protein subunit gamma 11)
- AIMP2 (aminoacyl tRNA synthetase complex interacting multifunctional protein 2)
- CUL4B (cullin 4B)
- ANGPTL2 (angiopoietin like 2)
- SLC25A16 (solute carrier family 25 member 16)
- CAPNS1 (calpain small subunit 1)
- ADGRB3 (adhesion G protein-coupled receptor B3)
- AMPD2 (adenosine monophosphate deaminase 2)
- PSMC6 (proteasome 26S subunit, ATPase 6)
- PUM2 (pumilio RNA binding family member 2)
- DLG3 (discs large MAGUK scaffold protein 3)
- SKIC2 (SKI2 subunit of superkiller complex)
- HCN2 (hyperpolarization activated cyclic nucleotide gated potassium and sodium channel 2)
- CHD3 (chromodomain helicase DNA binding protein 3)
- APOOL (apolipoprotein O like)
- ETHE1 (ETHE1 persulfide dioxygenase)
- BAHD1 (bromo adjacent homology domain containing 1)
- HHEX (hematopoietically expressed homeobox)
- ZNF862 (zinc finger protein 862)
- RAB27A (RAB27A, member RAS oncogene family)
- GOLPH3L (golgi phosphoprotein 3 like)
- SGCB (sarcoglycan beta)
- CPS1-IT1 (CPS1 intronic transcript 1)
- ADSS2 (adenylosuccinate synthase 2)
- ACO2 (aconitase 2)
- ASGR2 (asialoglycoprotein receptor 2)
- FAM114A2 (family with sequence similarity 114 member A2)
- CEBPE (CCAAT enhancer binding protein epsilon)
- EFNA4 (ephrin A4)
- GHITM (growth hormone inducible transmembrane protein)
- ASAP3 (ArfGAP with SH3 domain, ankyrin repeat and PH domain 3)
- DKFZP547G183
- ZNF91 (zinc finger protein 91)
- GP2 (glycoprotein 2)
- FAM120A (family with sequence similarity 120 member A)
- ASH1L (ASH1 like histone lysine methyltransferase)
- ERG (ETS transcription factor ERG)
- BIN1 (bridging integrator 1)
- CTNND1 (catenin delta 1)
- ARTN (artemin)
- COL8A1 (collagen type VIII alpha 1 chain)
- LINC00574 (long independently transcribed non-coding RNA 574)
- SIRT5 (sirtuin 5)
- DNAH17 (dynein axonemal heavy chain 17)
- ARHGAP25 (Rho GTPase activating protein 25)
- HIKESHI (heat shock protein nuclear import factor hikeshi)
- GPATCH8 (G-patch domain containing 8)
- BRCA2 (BRCA2 DNA repair associated)
- FH (fumarate hydratase)
- PRB1 (proline rich protein BstNI subfamily 1)
- CCDC92 (coiled-coil domain containing 92)
- CORO2B (coronin 2B)
- DPYD (dihydropyrimidine dehydrogenase)
- ACTL8 (actin like 8)
- BLNK (B cell linker)
- APOC4 (apolipoprotein C4)
- BLK (BLK proto-oncogene, Src family tyrosine kinase)
- ATP2A3 (ATPase sarcoplasmic/endoplasmic reticulum Ca2+ transporting 3)
- ARF5 (ARF GTPase 5)
- APOD (apolipoprotein D)
- BRF1 (BRF1 general transcription factor IIIB subunit)
- CDH2 (cadherin 2)
- AKR1C1 (aldo-keto reductase family 1 member C1)
- DENR (density regulated re-initiation and release factor)
- FMO2 (flavin containing dimethylaniline monoxygenase 2)
- CCL5 (C-C motif chemokine ligand 5)
- BLOC1S1 (biogenesis of lysosomal organelles complex 1 subunit 1)
- PRKAR1B (protein kinase cAMP-dependent type I regulatory subunit beta)
- CACNB1 (calcium voltage-gated channel auxiliary subunit beta 1)
- TNFRSF4 (TNF receptor superfamily member 4)
- ZNF821 (zinc finger protein 821)
- DEPDC5 (DEP domain containing 5, GATOR1 subcomplex subunit)
- DHRS2 (dehydrogenase/reductase 2)
- CASP10 (caspase 10)
- SPX (spexin hormone)
- GDI2 (GDP dissociation inhibitor 2)
- HESX1 (HESX homeobox 1)
